CRCGN011_HEPG2_24H:P09
Homo sapiens, Harmonizome dataset Carcinogenome Chemical Perturbation Carcinogenicity Signatures

promethazine 10.1 um perturbation at 24 h in HEPG2 (Carcinogenome)

Set type: small molecule perturbation
Association: gene-small molecule perturbation associations by differential expression of gene following small molecule perturbation
Measurement: gene expression by L1000 assay

Increased expression (35):
ST3GAL5, SLC5A6, ABCC5, UBQLN2, BPHL, P4HTM, GNAI1, HDGFL3, VAV3, PEX11A, TLR4, RRS1, ZNF589, CASP2, PRKCH, HLA-DRA, DNAJB2, ALDOC, CDK2, RAB21, CDC45, NSDHL, HMGCS1, COQ8A, SOAT2,
RPS6KA1, COL11A1, GPATCH8, RBBP5, EIF2S3, ELOVL6, TCTN1, LHFPL6, ARPP19, COG4

Decreased expression (29):
BMP4, LDHD, CDKN1B, PSRC1, GDF15, CHMP4B, TRIB3, PKIG, PCNA, TCERG1, GNAS, HEATR1, TLCD3A, AURKA, NUP88, CAB39, SLC35F2, DCK, SYNGAP1, NDC80, KIF14, ADGRB2, SQOR, PLK1, PRRX2,
CDK6, STRN4, PCCB, IER3
